Gene list: A549 MOMELOTINIB 10NM 24H
Species: Homo sapiens
Database: Enrichr library Sciplex Drug Perturbation Signatures 2025
Set type: genes differentially expressed after treatment with a drug or compound
Resource: https://jaspar.elixir.no/

Up-regulated or higher (500):
AAGAB, ABCF2, ACAP2, ACSS2, ACTG1, ACTN4, ADAM10, ADAR, ADPGK, AFF4, AFTPH, AGO3, AGR2, AK3, AKAP12, AKR1B1, AKR1B10, AKR1C1, AKR1C2, AKR1C3, ALDH1A1, ALDH3A1, ANGPT1, ANKFY1, ANKRD17,
ANLN, ANTXR1, ANXA1, ANXA2, AP2S1, APRT, ARB2A, ARFGEF1, ARHGAP18, ARID4A, ARL3, ARPC2, ASAP1, ASPH, ASPM, ASXL2, ATF7IP2, ATOX1, ATP1B1, ATP1B3, ATP9B, ATRN, ATRX, BASP1, BCL2L1,
BCL9L, BICD2, BICRAL, BIRC6, BMPR1A, BPTF, BRCA1, BRIP1, BSG, BTBD3, C5, CALM1, CALM2, CALR, CAMK2D, CANT1, CAPN2, CAPNS1, CASK, CBX5, CCAR1, CCDC14, CCDC47, CCDC88A, CCNF,
CCNI, CCNT1, CCNT2, CCT3, CD151, CD44, CD58, CDC42SE2, CDC50A, CDK5RAP2, CDK6, CDYL, CELF1, CENPF, CEP112, CEP170, CHFR, CHST11, CLASP1, CLIP1, CLU, CNIH1, CNNM1, CNST, CNTLN,
CNTN1, COL26A1, COLGALT1, COMMD1, CORO1B, CPA6, CPLX2, CPSF2, CRADD, CRTC3, CSDE1, CST3, CTNNA1, CTSD, CTSL, CTSZ, CUEDC1, CXXC1, CYCS, DAGLB, DBI, DCBLD2, DCTN1, DDX3X, DEGS1,
DEK, DEPDC1B, DERL1, DLGAP3, DLGAP5, DMXL2, DNAJC9, DOCK10, DOP1A, DPYSL2, DST, DUSP4, DUSP5, DZIP1, ECE1, ECH1, ECPAS, ECT2, EEF1A2, EGFR, EIF2S2, EIF4G1, ELF3, EMC3, ENO1,
ERBIN, ERC2, EREG, ERRFI1, EXO1, EZH2, FAM120C, FAM168B, FBXL20, FBXO11, FBXW7, FBXW8, FER, FEZ2, FKBP14, FLNB, FMNL2, FRK, FRMD8, FTL, FUCA2, FXYD2, FXYD5, GABRB3, GALNT1,
GAPDH, GCNT2, GCNT3, GFPT1, GLB1, GOLGB1, GPATCH2, GPR137, GPR39, GPRC5A, GPX2, GSK3B, HACD3, HECTD1, HIF1A, HMGB1, HMOX1, HNF1A, HNRNPD, HNRNPLL, HNRNPUL1, HP1BP3, HPCAL1, HSF1, HSP90AA1,
HSP90AB1, HSPA4, HSPD1, IAH1, IGF1R, IGF2BP3, IGFBP4, IL17RA, INTS7, IPMK, IQGAP1, ITCH, ITGA3, ITGB5, ITM2B, ITPRIPL2, JAK1, JOSD2, KAT6B, KATNBL1, KCTD9, KDELR1, KDM5A, KIF14, KIF20B,
KIF4A, KLF5, KLF7, KMT2C, KPNB1, KRT18, KRT8, KRT81, KYAT1, LAMC1, LARGE1, LARP4B, LARS2, LDHA, LGR4, LHFPL2, LRMDA, LRP10, LRP11, LRRC23, LRRK1, LRRK2, MACF1, MAP3K11, MAP4K4,
MARK2, MARK3, MAVS, MBOAT7, MBTPS2, MCM4, MDM2, MFSD6, MIA2, MICAL3, MKI67, MLEC, MORF4L1, MPDU1, MPG, MPHOSPH9, MRPL20, MRPL3, MRPS34, MRPS35, MSL2, MTCL1, MUSK, MYL6, MYLIP,
MYO5A, MYO9A, MYOF, NBAS, NBR1, NCAPD2, NCOA3, NCOA7, NEDD4, NEDD9, NFIB, NIN, NIPAL3, NLN, NOM1, NPEPPS, NQO1, NR3C1, NRCAM, NRP1, NUMA1, NVL, OGG1, OSBPL8, P4HB,
PACS1, PANK1, PBX3, PCGF5, PCLAF, PCYOX1, PDCD6IP, PDE1A, PDE3A, PDIA4, PDS5A, PFN1, PHACTR4, PHB2, PHF21A, PHPT1, PIBF1, PIK3C2A, PIP4K2A, PITPNC1, PKM, PLCB4, PLCE1, PLEKHB2, POFUT1,
POGZ, PON2, POTEF, PPIB, PPP1R7, PPP1R9A, PPP2R1B, PPP2R2C, PPP3CB, PPP4R3A, PPP6R3, PRC1, PRCC, PRDX5, PRELID2, PRKAA1, PRKAR1B, PRKCI, PRKD1, PRRC2B, PSENEN, PSMA7, PSMD14, PSMD8, PSME4,
PTEN, PTGS2, PTMS, PTOV1, PTPN4, PTPRA, PUF60, PUM1, R3HDM2, RAB3GAP1, RABAC1, RAD21, RAD54L2, RALGAPA1, RASA2, RASSF9, RBBP5, RBM17, RBM47, RCAN2, RCC2, RCOR1, RDH10, RHOA, RNASE12,
RNF145, RNF24, ROCK2, RPL27, RPL31, RPS12, RPS2, RPS20, RPS6, RPS7, RSF1, RSL1D1, RTN3, RTN4, RTN4RL2, RUNX1, RYBP, S100A4, S100A6, SCAF11, SCAF4, SCD, SCMH1, SEMA3A, SEMA3C,
SEPTIN10, SLC12A2, SLC25A1, SLC30A9, SLC35F6, SLC38A1, SLC39A6, SLC7A5, SLC9A7, SMAD3, SMC3, SMC4, SMC6, SMCHD1, SMURF1, SND1, SNRPB, SNRPD2, SNX13, SOAT1, SOCS4, SPCS1, SPG11, SPINT2, SREBF1,
SRGAP1, SRGAP2B, SRP72, SS18L1, STIP1, STT3A, STX1A, SUCLG1, SUGP2, SUPT6H, SZRD1, TACC2, TALDO1, TAOK2, TCF7L1, TEAD2, TECPR1, TGOLN2, THAP4, THRAP3, TJP1, TKT, TM4SF1, TM9SF3, TMBIM6,
TMED8, TMEM135, TMEM179B, TMEM41B, TMOD3, TNFSF15, TNRC18, TRIM9, TRIOBP, TRIP12, TRPM7, TTC21B, TTLL10, TUBD1, TYW1B, U2SURP, UACA, UBASH3B, UBE2H, UBE2M, UBL4A, UBTF, UGDH, UGP2, URGCP,
USP6NL, VCL, VPS45, VPS72, WASL, WDHD1, WDR45, WWTR1, XPO1, YIPF5, YLPM1, YWHAB, YWHAE, YWHAZ, ZBTB44, ZDHHC9, ZFAND3, ZFAND5, ZFP36L1, ZKSCAN1, ZNF142, ZNF586, ZNF644, ZRANB3, ZWILCH

Down-regulated or lower (500):
MTCL2, SETD2, TFDP2, PRKCSH, NSMCE2, BCAP31, GPD2, ALKBH1, DDX46, PLA2G4A, MGST1, RBMX, ERC1, KLF12, NCOA2, LRIG1, YWHAQ, STK24, RHPN2, SCAMP2, ZCCHC7, ASH1L, MKLN1, AK1, LARP1,
ACACA, DIPK1A, CLASRP, ANK3, CACNA1D, TBCA, WWOX, PIGL, RRP12, PDIA3, DOCK9, RPL6, PRPF8, EFL1, MTUS1, MTHFD1, RPH3AL, KSR1, RFX7, TMEM245, COA1, CNNM2, SAP130, LYPLA1, NUP205,
HLA-E, SPATS2L, UBE2K, ELOF1, HS2ST1, AFG2A, NMRAL1, ZMYM4, ATXN1, RAD51B, RCL1, TAOK1, RNF213, KIF11, RBFOX3, CYTH3, CYRIB, PKN2, SNRPD3, BTBD9, KIFC3, MTR, EFTUD2, SH3KBP1, RBM20,
GPATCH8, TRERF1, NCKAP5, RBM5, MYO1E, ABTB3, UTP14A, PHKB, MAP3K20, UBE4B, SPRED2, SMC1A, ARHGDIA, ST3GAL3, JMJD1C, ARL15, ATOSA, STAT5B, SPG21, CALD1, SPATS2, ATP5MC3, MPRIP, CLINT1, HDGF,
RIOK3, XRN1, ZZEF1, GPC6, THSD4, CHGB, FBXW11, PARN, PDE7A, PRPF3, DRC8, WDFY1, KRT7, SCAF8, SPIDR, PLEKHA7, DYNC1LI1, AARS1, NUP98, PPCDC, MACROD2, ETFA, ARHGAP12, ETV6, RPL37A,
TNRC6B, PRICKLE2, TNFRSF10B, PM20D1, AVL9, CEP89, FNDC3B, NBEA, PSMA1, INTS4, IRS2, NAA50, PLEKHA5, DSPP, BMPR1B, PTBP3, TMCC1, RAB1A, UNC13B, RPS27, LRPPRC, RNASE3, DGKH, SLC25A43, ZBTB20,
EVA1C, WTAP, RPS6KC1, DIAPH2, SLC35F5, NT5DC1, DNPEP, CCT2, AP2B1, FAM222B, SF3A3, AGFG1, RPL8, TXNRD1, LRCH1, MGA, DAPK1, IL15, SDCCAG8, SUSD1, OPHN1, MYLK, SLC67A1, TTC1, MAN2A1,
RBM33, SUMF1, CEBPZ, PER2, UBAP1, DCAKD, SRPK2, CBFA2T2, DNAJC6, PPP4R1, LDLRAD3, PCCA, TPM4, NRF1, KANSL1, WDR62, BDP1, MAP4K3, PHIP, PREPL, GMDS, TBC1D8, PCNX2, STAG2, OGA,
PARD3, FRS2, SDHB, EFNA5, RFX2, CNTNAP3B, TCP11L1, DUSP16, LDHB, NSD1, NRG1, DLG1, FOXA2, DLG5, AKT3, AQR, ABCC3, VKORC1L1, ELL2, POLR1A, MYO18A, AGO2, SMYD4, PATJ, ERGIC3,
MLPH, CP, TRIM33, TMEM87B, ZBTB38, MAP4, CSGALNACT1, SFPQ, GPATCH2L, REV3L, PPP3CA, EHBP1, RPS6KA3, PDE8A, PARD3B, VPS13D, NSD2, RNF216, NR1D2, CERT1, RBM6, GPCPD1, RPS29, UBE2D2, ARRB1,
AOPEP, EXOC6, CTBP2, JARID2, MIER1, MDN1, CEACAM6, VPS13B, RPL19, PHLPP1, TTC28, EZR, PLEKHH2, VSIG10, NUFIP2, ARHGAP26, NOVA1, STRN3, SLC22A3, SHTN1, CA12, SRRM2, CLIC4, FN1, TEAD1,
NF1, BAZ2B, USP36, KDM4C, OTUD7B, TMEM223, LUC7L, FTCDNL1, TULP3, SFSWAP, FNBP4, GPHN, CEP290, PTK2, APBB2, CERS6, AKAP13, PTPRM, CYB5B, TAOK3, HOXB3, DARS1, MMD, SLC23A1, ERCC1,
IRS1, STAT6, MSI2, TCF7L2, MFSD12, MYADM, KLHL23, SLC7A11, FAM107B, RUFY2, KIF16B, NRDC, ATP5MC1, PAPOLA, ZNF532, ACOT9, METTL16, WWC1, BCAS3, XPNPEP3, TSEN2, USP34, ZNF33A, PPP1R12B, CAMSAP2,
EIF3B, ANAPC5, DENND4C, PRKCA, GULP1, EHD2, SEZ6L2, MPZ, MCU, TENT2, PRKDC, THADA, TRAPPC8, NUBPL, MPZL1, YBX3, ABCC1, RABGAP1L, MBTD1, RAB5A, MYO10, RPL5, ABCC2, WWP2, RSRC1,
BAIAP2L1, ZNF518A, RANBP17, MUC5B, GLIS3, RIN2, SLC45A4, HGD, DNM1, CHD7, LUC7L3, ZNF367, SPOP, CHD1L, NPRL3, GOLGA3, SFTPA2, CMIP, SLC35F3, DHX57, KYNU, ANAPC7, RNF217, CFH, CTDSPL,
RPL28, RORA, MUC5AC, TNPO1, GALNT10, NLK, SBF2, RNF169, USP3, GLYR1, TCF12, NDUFAF2, PSMA5, MICU1, METTL8, SPNS1, DPP8, DENND1A, AP2A2, LOC112694756, ECI1, TTC7B, CYP24A1, VPS53, CBR4,
PLCH1, SMYD3, NGLY1, NFAT5, PDE4B, RAB27B, PSPH, NCOA1, LRP5, FBXO17, TSPAN4, PDE4D, PTPRF, RABGAP1, NTRK3, USP53, HLCS, CAMKMT, POU2F1, RPS28, ZDHHC7, TBC1D22A, PLD5, KCMF1, COX15,
AKAP9, RHOBTB1, VTI1A, APPBP2, NAMPT, CHD9, DMXL1, SAMD8, UBE2E2, MB21D2, TPD52, KIAA0232, TSPAN14, HDLBP, ERBB3, MAP3K13, TRMT2B, BRD4, GNAQ, TNFRSF21, ANKRD13D, RALGPS2, HDAC8, SSH1, SERPINA2,
PTGR1, CCNY, PRR11, FRAS1, MRPL13, EXT1, IMMP2L, IGF2BP2, ABCC4, MSH3, NONO, AMBRA1, TCERG1, PPP1R12A, IGSF11, CALU, CHLSN, SFXN5, TASOR2, DTNB, SPAG1, AUTS2, RNASE1, TANC1, TAF15,
AHNAK2, EEF2, LIMCH1, PKN1, BICDL1, RPS14, RPS17, ACD, ASCC3, SLC33A1, CYSTM1, CLSTN1, GAREM1, NFATC2IP, PTPRS, ORC5, AFF1, NIPBL, AGPAT2, PPIA, RPL13A, MBNL2, UBAP2, TBL1XR1, ARHGEF28
